# riluzole-7365

Organism: Homo sapiens
Source: Harmonizome dataset CMAP Signatures of Differentially Expressed Genes for Small Molecules
Set type: small molecule perturbation
Association: gene-small molecule associations by differential expression of gene following small molecule perturbation
Measurement: gene expression by microarray

Increased expression (97):
AAK1 ANKRD12 ANKRD6 AP1M2 ARIH2 ARL2BP ASF1A ATF7IP ATP6V0E1 AURKA BTN3A2 C5 C9orf40 CA9 CASP8 CCP110 CLDN15 COQ7 DCAF11 DENND2A DHX29 EEF1D EGFR EIF5B EML3
ENTPD7 EPM2A ETV1 EXOG EZR FAAP100 FBXL7 FBXO11 FGF1 FGF13 FGFR2 FKBP6 FLOT1 GGA2 GGT1 GLI2 GLRB GLRX3 GRSF1 GUK1 HSP90B1 IER3IP1 IL17RA LIN7C MDFIC
ME3 MST1 NCKAP1 NDP NF2 NFKBIB NUCKS1 ORAI2 PASK PCCA PGK1 PIN4 PLA2G4A PLXNC1 PMCH PMS2P3 PRRC2C PTHLH PTPRN2 PVT1 RAB2A RAB6A RPAIN RPL10 RPL14
SAP30 SCD5 SEL1L SHMT1 SIKE1 SLC35C1 SPTLC2 SREBF2 STX6 TFAP2C TM6SF1 TMCO6 TRMO TTC12 TWF1 TXN TXNRD3 UTP18 VDAC3 WSB1 ZKSCAN5 ZNF428

Decreased expression (97):
- TSC22D4 (TSC22 domain family member 4)
- ZNF215 (zinc finger protein 215)
- BAHD1 (bromo adjacent homology domain containing 1)
- BAK1 (BCL2 antagonist/killer 1)
- ELSPBP1 (epididymal sperm binding protein 1)
- CDON (cell adhesion associated, oncogene regulated)
- EPS8L2 (EPS8 signaling adaptor L2)
- TRABD (TraB domain containing)
- CDC42EP1 (CDC42 effector protein 1)
- EHD3 (EH domain containing 3)
- PLCB3 (phospholipase C beta 3)
- TAB1 (TGF-beta activated kinase 1 (MAP3K7) binding protein 1)
- CBX4 (chromobox 4)
- CLEC2B (C-type lectin domain family 2 member B)
- ADAMTS1 (ADAM metallopeptidase with thrombospondin type 1 motif 1)
- ATAD2B (ATPase family AAA domain containing 2B)
- SERPINB2 (serpin family B member 2)
- TIGD6 (tigger transposable element derived 6)
- NOL6 (nucleolar protein 6)
- KRT15 (keratin 15)
- SCEL (sciellin)
- H3C2 (H3 clustered histone 2)
- BIRC3 (baculoviral IAP repeat containing 3)
- FSD1 (fibronectin type III and SPRY domain containing 1)
- CCT6B (chaperonin containing TCP1 subunit 6B)
- DSPP (dentin sialophosphoprotein)
- WDR91 (WD repeat domain 91)
- COG7 (component of oligomeric golgi complex 7)
- CCDC106 (coiled-coil domain containing 106)
- BRAF (B-Raf proto-oncogene, serine/threonine kinase)
- ZNF354A (zinc finger protein 354A)
- MNX1 (motor neuron and pancreas homeobox 1)
- MB (myoglobin)
- NCS1 (neuronal calcium sensor 1)
- SPATA2L (spermatogenesis associated 2 like)
- ARHGEF26 (Rho guanine nucleotide exchange factor 26)
- NDE1 (nudE neurodevelopment protein 1)
- CAPN15 (calpain 15)
- GTF3C5 (general transcription factor IIIC subunit 5)
- EEIG1 (estrogen-induced osteoclastogenesis regulator 1)
- PTGS2 (prostaglandin-endoperoxide synthase 2)
- APLP1 (amyloid beta precursor like protein 1)
- ANXA2P1 (annexin A2 pseudogene 1)
- CXCL2 (C-X-C motif chemokine ligand 2)
- ANKRD36 (ankyrin repeat domain 36)
- TAGLN (transgelin)
- JMJD4 (jumonji domain containing 4)
- H2BC11 (H2B clustered histone 11)
- STARD5 (StAR related lipid transfer domain containing 5)
- H2AC14 (H2A clustered histone 14)
- NABP2 (nucleic acid binding protein 2)
- H3C1 (H3 clustered histone 1)
- TNS2 (tensin 2)
- GFOD2 (Gfo/Idh/MocA-like oxidoreductase domain containing 2)
- NECAB3 (N-terminal EF-hand calcium binding protein 3)
- KRT34 (keratin 34)
- PIP5K1C (phosphatidylinositol-4-phosphate 5-kinase type 1 gamma)
- MDFI (MyoD family inhibitor)
- KCNG1 (potassium voltage-gated channel modifier subfamily G member 1)
- CLEC10A (C-type lectin domain containing 10A)
- APOL6 (apolipoprotein L6)
- STRN4 (striatin 4)
- RPP25 (ribonuclease P/MRP subunit p25)
- H2AC11 (H2A clustered histone 11)
- RAB27B (RAB27B, member RAS oncogene family)
- BDNF (brain derived neurotrophic factor)
- RELB (RELB proto-oncogene, NF-kB subunit)
- CDH7 (cadherin 7)
- STIM1 (stromal interaction molecule 1)
- H2AC13 (H2A clustered histone 13)
- EVL (Enah/Vasp-like)
- ALPK1 (alpha kinase 1)
- SMAD7 (SMAD family member 7)
- GAB2 (GRB2 associated binding protein 2)
- SLC12A9 (solute carrier family 12 member 9)
- ASCC2 (activating signal cointegrator 1 complex subunit 2)
- CENPO (centromere protein O)
- RAP1GAP2 (RAP1 GTPase activating protein 2)
- SLC67A1 (solute carrier family 67 member 1)
- MYBBP1A (MYB binding protein 1a)
- MED22 (mediator complex subunit 22)
- SNTA1 (syntrophin alpha 1)
- IGFBP2 (insulin like growth factor binding protein 2)
- ZFHX3 (zinc finger homeobox 3)
- ORAI3 (ORAI calcium release-activated calcium modulator 3)
- ZNF480 (zinc finger protein 480)
- MYO1D (myosin ID)
- SLC2A6 (solute carrier family 2 member 6)
- NOTCH1 (notch receptor 1)
- CUEDC1 (CUE domain containing 1)
- EPN3 (epsin 3)
- TLR2 (toll like receptor 2)
- HOXC8 (homeobox C8)
- RASSF8 (Ras association domain family member 8)
- SYNPO (synaptopodin)
- CCDC68 (coiled-coil domain containing 68)
- ZNF580 (zinc finger protein 580)
